Organism: Homo sapiens
Source: Enrichr library LINCS L1000 Chem Pert
Set type: genes differentially expressed after treatment with a drug or compound
Resource: https://clue.io/

Up-regulated or higher (37):
- CIZ1 (CDKN1A interacting zinc finger protein 1)
- KIF20A (kinesin family member 20A)
- NR2E1 (nuclear receptor subfamily 2 group E member 1)
- PRB1 (proline rich protein BstNI subfamily 1)
- DDX4 (DEAD-box helicase 4)
- NR0B1 (nuclear receptor subfamily 0 group B member 1)
- CFAP45 (cilia and flagella associated protein 45)
- CLTA (clathrin light chain A)
- CLCN7 (Cl-/H+ antiporter 7)
- MTMR8 (myotubularin related protein 8)
- TMT1A (thiol methyltransferase 1A)
- CA12 (carbonic anhydrase 12)
- SLC26A1 (solute carrier family 26 member 1)
- ARID1A (AT-rich interaction domain 1A)
- GNAT1 (G protein subunit alpha transducin 1)
- GHR (growth hormone receptor)
- LAMB4 (laminin subunit beta 4)
- NR2C2 (nuclear receptor subfamily 2 group C member 2)
- ATF7IP (activating transcription factor 7 interacting protein)
- PMAIP1 (phorbol-12-myristate-13-acetate-induced protein 1)
- ADGRB1 (adhesion G protein-coupled receptor B1)
- L1CAM (L1 cell adhesion molecule)
- LARP1 (La ribonucleoprotein 1, translational regulator)
- ARHGAP28 (Rho GTPase activating protein 28)
- AP3S2 (adaptor related protein complex 3 subunit sigma 2)
- ABL1 (ABL proto-oncogene 1, non-receptor tyrosine kinase)
- CCNL2 (cyclin L2)
- RREB1 (ras responsive element binding protein 1)
- OPRM1 (opioid receptor mu 1)
- BAHD1 (bromo adjacent homology domain containing 1)
- BCAT1 (branched chain amino acid transaminase 1)
- BATF (basic leucine zipper ATF-like transcription factor)
- DEXI (Dexi homolog)
- DUSP3 (dual specificity phosphatase 3)
- DHRS12 (dehydrogenase/reductase 12)
- DHRS2 (dehydrogenase/reductase 2)
- CACYBP (calcyclin binding protein)

Down-regulated or lower (41):
ACAA2, ADAMTS7, ATP6V0A1, BMAL1, BTD, CDC16, CDK10, CDX1, ECEL1, EID1, GAPDH, HUNK, HUS1, IFNA14, IGFALS, IL22RA1, INHBE, ITCH, JMJD7, KCND3, KNG1, MPP3, NCR3, NPM1, NPM3,
NPRL3, NPTN, NR4A2, NR4A3, NRG1, PGAM1, PHC1, PPIA, PREPL, PRPF18, PTMA, PUF60, RELB, SOS2, TBC1D1, UBE3C

Set: CPC016 A549 24H-ntncb hydrochloride-10.0
